# CRCGN016_MCF10A.TP53.M_24H:J18

Organism: Homo sapiens
Source: Harmonizome dataset Carcinogenome Chemical Perturbation Carcinogenicity Signatures
Set type: small molecule perturbation
Association: gene-small molecule perturbation associations by differential expression of gene following small molecule perturbation
Measurement: gene expression by L1000 assay

DMSO perturbation at 24 h in MCF10A.TP53.M (Carcinogenome)

Increased expression (7):
COMP, PRKCH, KIF5C, CNRIP1, SMAD3, LOC122526780, CLPB

Decreased expression (10):
HMG20B STUB1 SLC35F2 SGK1 MFSD12 NGRN TUBA4A LOC100533997 MAGEA1 RHOT2
